metoclopramide-3728
Homo sapiens, Harmonizome dataset CMAP Signatures of Differentially Expressed Genes for Small Molecules

Set type: small molecule perturbation
Association: gene-small molecule associations by differential expression of gene following small molecule perturbation
Measurement: gene expression by microarray

Increased expression (100):
ABCC9, ACE, ACTN2, ADD2, AP2B1, APPBP2, ARC, ARHGAP28, ARTN, BCAS1, BLTP1, BTG3, CD40, CDO1, CEP152, CHRNA1, COBLL1, COL2A1, COL8A2, COPE, CRHR2, DCAF1, DEFA4, DHRS9, DKFZP434C153,
DNMT3A, DOHH, DOK1, DPF1, DST, EGFR, EMC3, EXOG, EXOSC1, FABP3, FBXO31, FBXO40, FCF1, FGF6, GABBR2, HIC2, IL20RA, IL32, IRF8, KCNJ2, KCTD14, KIAA0319L, KRT17, LARP4B, LTBP4,
MIP, MMP11, MMP14, MNMIP1, MST1, MUC13, MYL11, N4BP2L2-IT2, NR4A2, NTM, NTRK2, OVOL1, PAFAH2, PDE5A, PDPR, PIP5K1A, PLK3, PLXND1, PRDM2, PRKCE, PRUNE2, RAB6B, RALGPS2, RANBP1, RAPGEF5,
RASSF4, RBM34, REEP2, RGS4, RNF6, RPH3A, RUNX1, RXRB, SEL1L, SHANK1, SMAD6, SYNJ1, TET3, TJP3, TLR2, TMPRSS15, TPP1, TUBA3C, UBR4, USP53, XYLB, YY2, ZFAND5, ZNF287, ZNF506

Decreased expression (97):
- ADAP2 (ArfGAP with dual PH domains 2)
- AHSG (alpha 2-HS glycoprotein)
- ALPK1 (alpha kinase 1)
- AMT (aminomethyltransferase)
- ANKRD2 (ankyrin repeat domain 2)
- APOBEC2 (apolipoprotein B mRNA editing enzyme catalytic subunit 2)
- APOL6 (apolipoprotein L6)
- ARMCX2 (armadillo repeat containing X-linked 2)
- ARMCX4 (armadillo repeat containing X-linked 4)
- ARPIN (actin related protein 2/3 complex inhibitor)
- ATP6V1G2 (ATPase H+ transporting V1 subunit G2)
- BIRC7 (baculoviral IAP repeat containing 7)
- BMP15 (bone morphogenetic protein 15)
- BMP4 (bone morphogenetic protein 4)
- C1QTNF3 (C1q and TNF related 3)
- CADPS2 (calcium dependent secretion activator 2)
- CAMK4 (calcium/calmodulin dependent protein kinase IV)
- CDH19 (cadherin 19)
- CDK6 (cyclin dependent kinase 6)
- CFAP69 (cilia and flagella associated protein 69)
- CHRNB2 (cholinergic receptor nicotinic beta 2 subunit)
- CHST8 (carbohydrate sulfotransferase 8)
- CLCA1 (chloride channel accessory 1)
- COLGALT2 (collagen beta(1-O)galactosyltransferase 2)
- CORO1A (coronin 1A)
- COX6A2 (cytochrome c oxidase subunit 6A2)
- CPZ (carboxypeptidase Z)
- DRC4 (dynein regulatory complex subunit 4)
- DSPP (dentin sialophosphoprotein)
- EEF2KMT (eukaryotic elongation factor 2 lysine methyltransferase)
- EGFL7 (EGF like domain multiple 7)
- ELAVL3 (ELAV like RNA binding protein 3)
- EXD3 (exonuclease 3'-5' domain containing 3)
- FRMD1 (FERM domain containing 1)
- GAL3ST4 (galactose-3-O-sulfotransferase 4)
- GNA14 (G protein subunit alpha 14)
- GPR85 (G protein-coupled receptor 85)
- GPRIN2 (G protein regulated inducer of neurite outgrowth 2)
- GPT (glutamic--pyruvic transaminase)
- GRTP1 (growth hormone regulated TBC protein 1)
- H1-3 (H1.3 linker histone, cluster member)
- H2BC14 (H2B clustered histone 14)
- H2BC3 (H2B clustered histone 3)
- HOXA6 (homeobox A6)
- HSF2BP (heat shock transcription factor 2 binding protein)
- IFNA14 (interferon alpha 14)
- INCENP (inner centromere protein)
- IRAK4 (interleukin 1 receptor associated kinase 4)
- KLHL25 (kelch like family member 25)
- LOC100286895 (cell division cycle 27 homolog pseudogene)
- LOC729164
- MAP2 (microtubule associated protein 2)
- MC1R (melanocortin 1 receptor)
- MED31 (mediator complex subunit 31)
- MEFV (MEFV innate immunity regulator, pyrin)
- MLC1 (modulator of VRAC current 1)
- MLYCD (malonyl-CoA decarboxylase)
- MMP2 (matrix metallopeptidase 2)
- MRM1 (mitochondrial rRNA methyltransferase 1)
- MYOZ3 (myozenin 3)
- NBEAL2 (neurobeachin like 2)
- NPFFR1 (neuropeptide FF receptor 1)
- NPHP1 (nephrocystin 1)
- NPIPB15 (nuclear pore complex interacting protein family member B15)
- NT5M (5',3'-nucleotidase, mitochondrial)
- PACS1 (phosphofurin acidic cluster sorting protein 1)
- PODNL1 (podocan like 1)
- PODXL2 (podocalyxin like 2)
- POLL (DNA polymerase lambda)
- PRAMEF10 (PRAME family member 10)
- PRAMEF11 (PRAME family member 11)
- PRKAR2B (protein kinase cAMP-dependent type II regulatory subunit beta)
- PRSS53 (serine protease 53)
- PSMB9 (proteasome 20S subunit beta 9)
- RNF39 (ring finger protein 39)
- RPRM (reprimo, TP53 dependent G2 arrest mediator homolog)
- S100A3 (S100 calcium binding protein A3)
- SCD5 (stearoyl-CoA desaturase 5)
- SETD1A (SET domain containing 1A, histone lysine methyltransferase)
- SLC9A5 (solute carrier family 9 member A5)
- SMO (smoothened, frizzled class receptor)
- SP1 (Sp1 transcription factor)
- SULT1A2 (sulfotransferase family 1A member 2)
- SULT2B1 (sulfotransferase family 2B member 1)
- TAGLN3 (transgelin 3)
- TESPA1 (thymocyte expressed, positive selection associated 1)
- THRB (thyroid hormone receptor beta)
- TIGD6 (tigger transposable element derived 6)
- TRAC (T cell receptor alpha constant)
- TSNAXIP1 (translin associated factor X interacting protein 1)
- TUBB2B (tubulin beta 2B class IIb)
- USP27X (ubiquitin specific peptidase 27 X-linked)
- WDR33 (WD repeat domain 33)
- WDR62 (WD repeat domain 62)
- YIF1B (Yip1 interacting factor homolog B, membrane trafficking protein)
- ZNF428 (zinc finger protein 428)
- ZNF749 (zinc finger protein 749)
